# AA-68-MW92_0.01uM

Organism: Homo sapiens
Source: Harmonizome dataset NIBR DRUG-seq U2OS MoA Box Gene Expression Profiles
Set type: drug perturbation
Association: gene-drug perturbation associations by differential expression of gene following drug perturbation
Measurement: gene expression by RNA-seq

Dose=0.01uM, Rolipram, Phosphodiesterase IV Inhibitors targeting PDE4C, ENPP4 (Novartis, 5092)

Increased expression (6):
- RPLP1 (ribosomal protein lateral stalk subunit P1)
- IGFBP1 (insulin like growth factor binding protein 1)
- BLVRB (biliverdin reductase B)
- VIM (vimentin)
- NDUFAF8 (NADH:ubiquinone oxidoreductase complex assembly factor 8)
- MRPL52 (mitochondrial ribosomal protein L52)

Decreased expression (1):
- UCP2 (uncoupling protein 2)

Link: https://pubchem.ncbi.nlm.nih.gov/compound/5092
